CRCGN015_MCF10A.TP53.M_24H:K13
Homo sapiens, Harmonizome dataset Carcinogenome Chemical Perturbation Carcinogenicity Signatures

aspirin 99.3 um perturbation at 24 h in MCF10A.TP53.M (Carcinogenome)

Set type: small molecule perturbation
Association: gene-small molecule perturbation associations by differential expression of gene following small molecule perturbation
Measurement: gene expression by L1000 assay

Increased expression (19):
PPARG DNAJB2 ST6GALNAC2 DENND2D RAB11FIP2 HOXA5 AGR2 TBXA2R PECR NRIP1 CCN3 TGFBI PDIA5 LOC100533997 DNAJB1 HBB SKAP2 MAGEA1 COPS7A

Decreased expression (19):
- NGRN (neugrin, neurite outgrowth associated)
- MSMO1 (methylsterol monooxygenase 1)
- ELAC2 (elaC ribonuclease Z 2)
- ARPP19 (cAMP regulated phosphoprotein 19)
- PRCP (prolylcarboxypeptidase)
- HSPA1A (heat shock protein family A (Hsp70) member 1A)
- FASN (fatty acid synthase)
- CD320 (CD320 molecule)
- MTERF3 (mitochondrial transcription termination factor 3)
- FBXO21 (F-box protein 21)
- SOAT2 (sterol O-acyltransferase 2)
- BASP1 (brain abundant membrane attached signal protein 1)
- DPP6 (dipeptidyl peptidase like 6)
- IFNGR1 (interferon gamma receptor 1)
- PPP2R3C (protein phosphatase 2 regulatory subunit B''gamma)
- IDH2 (isocitrate dehydrogenase (NADP(+)) 2)
- CRMP1 (collapsin response mediator protein 1)
- CSRP1 (cysteine and glycine rich protein 1)
- HPCA (hippocalcin)
